# CCNY

Organism: Homo sapiens
Source: CM4AI KOLF21J CRISPRi Gene Perturbation Atlas, Harmonizome

Up-regulated genes (190):
WDR1, CCDC17, UTS2R, SLITRK1, CEACAM1, CCDC167, ZC3H11B, FAM187B, CNPPD1, EPO, UBL4B, TRPV6, CFHR4, SPATS1, PHF24, PHLDA2, PCDHA7, EPHA10, KLHL33, UBE2U, RNF133, TG, STRA8, UBTD1, MYOZ2,
SLX1B, SLC22A8, GRP, PRPF38A, FITM1, ASAH2, ARL5C, SPAG4, FBXO39, PMP2, CEP95, DUOXA1, LRRC24, DUSP8, CNR2, AKR1C2, COMP, ARMC1, TLE6, SNX33, NAA38, SLC26A4, UGT2B7, SVIL, SERPINB11,
SYT15, TRIM42, SLC10A4, ZNF705A, APOBEC1, C1QTNF9, SH2D1A, ICAM5, CNGB1, RGPD3, RASA2, RTL9, PNMA5, SAXO3, MYOM2, MYOM3, NPIPB8, CHCHD2, GOLGA8T, TMEM44, MRPS18B, TMEM185A, HSF4, MS4A5, PMAIP1,
OTUD6A, IRF5, GML, SHLD3, ZNF429, THSD8, PAX2, GFI1, ACKR2, SLC26A9, MAMDC4, LY6H, CTAG2, TSGA13, HK3, CYP26C1, GJB1, ABCA9, P2RX3, THAP3, ATP2B3, PLA2G2C, ASB4, ZNF679, MAD1L1,
ZNF556, TMPRSS11F, TIMM9, P2RX1, FOLR1, SLC17A3, PABPC1L2A, CARNS1, PGS1, NMBR, BLNK, PDLIM3, CYC1, APBB1IP, DYDC1, CEP135, MYOCOS, GRAPL, GJD2, RHCG, CRYM, CSK, CLEC3A, PSMA8, HTR2A,
MAGEA9B, PCDHGA2, LCNL1, CDKN2A, H1-6, GMNC, SALL3, PNLDC1, PNMA6F, COL6A5, CD86, CIMIP4, NKX2-2, MAGEA11, MEIKIN, GRXCR2, CYP2A6, AGBL4, LIMS3, AQP5, FGG, PCDHGA4, KLRK1, PCNT, ISM2,
TBX10, ADAM2, PTCRA, ARMH2, MFAP4, ZNF835, CSF1R, YIPF7, RNF224, CLEC19A, GFRA3, CABP4, MATCAP1, SNX3, NRN1, XPNPEP2, H2BC12L, SPINK13, TMEM176A, GH2, FOSB, SPATA31A6, TAL2, NMUR2, FASTK,
CETP, GLMN, DQX1, SPDYE9, GALNT15, SPNS2, LY6G6C, IL23R, SPDYE8, POU4F1, LOC124906892, IFITM10, NOA1, SART1, C11orf87
